Organism: Homo sapiens
Source: Harmonizome dataset CMAP Signatures of Differentially Expressed Genes for Small Molecules
Set type: small molecule perturbation
Association: gene-small molecule associations by differential expression of gene following small molecule perturbation
Measurement: gene expression by microarray

Increased expression (99):
- ACSBG2 (acyl-CoA synthetase bubblegum family member 2)
- ADAM22 (ADAM metallopeptidase domain 22)
- ADAM5 (ADAM metallopeptidase domain 5 (pseudogene))
- ADRA1D (adrenoceptor alpha 1D)
- ALDOB (aldolase, fructose-bisphosphate B)
- ALPG (alkaline phosphatase, germ cell)
- ANXA2P1 (annexin A2 pseudogene 1)
- ARHGAP26 (Rho GTPase activating protein 26)
- ASIC1 (acid sensing ion channel subunit 1)
- C1QB (complement C1q B chain)
- CAMK2B (calcium/calmodulin dependent protein kinase II beta)
- CAPZB (capping actin protein of muscle Z-line subunit beta)
- CASP10 (caspase 10)
- CASP2 (caspase 2)
- CAVIN1 (caveolae associated protein 1)
- CCR1 (C-C motif chemokine receptor 1)
- CDH8 (cadherin 8)
- CHRNB1 (cholinergic receptor nicotinic beta 1 subunit)
- COL8A2 (collagen type VIII alpha 2 chain)
- COX6A2 (cytochrome c oxidase subunit 6A2)
- CSF1 (colony stimulating factor 1)
- DAPK2 (death associated protein kinase 2)
- DENND5B (DENN domain containing 5B)
- DGCR8 (DGCR8 microprocessor complex subunit)
- DNAI4 (dynein axonemal intermediate chain 4)
- DOCK6 (dedicator of cytokinesis 6)
- ECE1 (endothelin converting enzyme 1)
- EDN1 (endothelin 1)
- FOXP3 (forkhead box P3)
- FPR1 (formyl peptide receptor 1)
- GJA4 (gap junction protein alpha 4)
- GLIPR1 (GLI pathogenesis related 1)
- GM2A (ganglioside GM2 activator)
- GRIP2 (glutamate receptor interacting protein 2)
- HFE (homeostatic iron regulator)
- HLA-DRB6 (major histocompatibility complex, class II, DR beta 6 (pseudogene))
- HOXA11 (homeobox A11)
- HOXD11 (homeobox D11)
- HYAL1 (hyaluronidase 1)
- IFFO1 (intermediate filament family orphan 1)
- IFNW1 (interferon omega 1)
- IL21R (interleukin 21 receptor)
- IL2RB (interleukin 2 receptor subunit beta)
- KANK1 (KN motif and ankyrin repeat domains 1)
- KCNK10 (potassium two pore domain channel subfamily K member 10)
- KDM5B (lysine demethylase 5B)
- KIF25-AS1 (KIF25 antisense RNA 1)
- KIFC3 (kinesin family member C3)
- KIR2DL1 (killer cell immunoglobulin like receptor, two Ig domains and long cytoplasmic tail 1)
- KLRB1 (killer cell lectin like receptor B1)
- KRT16 (keratin 16)
- LOC51145
- LONRF3 (LON peptidase N-terminal domain and ring finger 3)
- LYVE1 (lymphatic vessel endothelial hyaluronan receptor 1)
- MARK4 (microtubule affinity regulating kinase 4)
- MED25 (mediator complex subunit 25)
- MET (MET proto-oncogene, receptor tyrosine kinase)
- MFAP5 (microfibril associated protein 5)
- MIP (major intrinsic protein of lens fiber)
- MIR622 (microRNA 622)
- MS4A1 (membrane spanning 4-domains A1)
- MTCL2 (microtubule crosslinking factor 2)
- MVB12B (multivesicular body subunit 12B)
- NBL1 (NBL1, DAN family BMP antagonist)
- NCR3 (natural cytotoxicity triggering receptor 3)
- NSUN6 (NOP2/Sun RNA methyltransferase 6)
- OR2B6 (olfactory receptor family 2 subfamily B member 6)
- PBXIP1 (PBX homeobox interacting protein 1)
- PCDH1 (protocadherin 1)
- PDE4DIP (phosphodiesterase 4D interacting protein)
- PHF20L1 (PHD finger protein 20 like 1)
- PLCB2 (phospholipase C beta 2)
- PLD1 (phospholipase D1)
- POFUT1 (protein O-fucosyltransferase 1)
- PPP1R14D (protein phosphatase 1 regulatory inhibitor subunit 14D)
- PPP2CB (protein phosphatase 2 catalytic subunit beta)
- PRKACA (protein kinase cAMP-activated catalytic subunit alpha)
- PVT1 (Pvt1 oncogene)
- RARA (retinoic acid receptor alpha)
- RFX2 (regulatory factor X2)
- RNF5 (ring finger protein 5)
- RPL10 (ribosomal protein L10)
- S100A7 (S100 calcium binding protein A7)
- SEMA4G (semaphorin 4G)
- SLC17A2 (solute carrier family 17 member 2)
- SOAT2 (sterol O-acyltransferase 2)
- SPTBN2 (spectrin beta, non-erythrocytic 2)
- STOML1 (stomatin like 1)
- TAF1 (TATA-box binding protein associated factor 1)
- TASL (TLR adaptor interacting with endolysosomal SLC15A4)
- TNKS (tankyrase)
- TNS1 (tensin 1)
- TRMT9B (tRNA methyltransferase 9B (putative))
- TRPM2 (transient receptor potential cation channel subfamily M member 2)
- TSPOAP1 (TSPO associated protein 1)
- UGT2B15 (UDP glucuronosyltransferase family 2 member B15)
- ZNF335 (zinc finger protein 335)
- ZNF407 (zinc finger protein 407)
- ZRSR2P1 (ZRSR2 pseudogene 1)

Decreased expression (99):
- FBXW4P1 (F-box and WD repeat domain containing 4 pseudogene 1)
- RASAL1 (RAS protein activator like 1)
- STRA6 (signaling receptor and transporter of retinol STRA6)
- TPK1 (thiamin pyrophosphokinase 1)
- C3 (complement C3)
- FLJ11710
- GPRIN2 (G protein regulated inducer of neurite outgrowth 2)
- IFI27 (interferon alpha inducible protein 27)
- RNF122 (ring finger protein 122)
- C1orf21 (chromosome 1 open reading frame 21)
- HIRA (histone cell cycle regulator)
- IFI6 (interferon alpha inducible protein 6)
- DTX2 (deltex E3 ubiquitin ligase 2)
- ATP2A1 (ATPase sarcoplasmic/endoplasmic reticulum Ca2+ transporting 1)
- MACF1 (microtubule actin crosslinking factor 1)
- SLC9A8 (solute carrier family 9 member A8)
- DDX51 (DEAD-box helicase 51)
- CORT (cortistatin)
- ADAM2 (ADAM metallopeptidase domain 2)
- SPOCK2 (SPARC (osteonectin), cwcv and kazal like domains proteoglycan 2)
- ZNF573 (zinc finger protein 573)
- TMEM120B (transmembrane protein 120B)
- SAV1 (salvador family WW domain containing protein 1)
- SPRR2B (small proline rich protein 2B)
- AP1S1 (adaptor related protein complex 1 subunit sigma 1)
- B9D2 (B9 domain containing 2)
- DLK2 (delta like non-canonical Notch ligand 2)
- PREX2 (phosphatidylinositol-3,4,5-trisphosphate dependent Rac exchange factor 2)
- PLEKHA2 (pleckstrin homology domain containing A2)
- BICDL1 (BICD family like cargo adaptor 1)
- LOC157562
- RIGI (RNA sensor RIG-I)
- MFSD11 (major facilitator superfamily domain containing 11)
- STK16 (serine/threonine kinase 16)
- TSGA10 (testis specific 10)
- ABCA7 (ATP binding cassette subfamily A member 7)
- GNG7 (G protein subunit gamma 7)
- TRPV1 (transient receptor potential cation channel subfamily V member 1)
- EFNA3 (ephrin A3)
- NPY4R (neuropeptide Y receptor Y4)
- B3GALT4 (beta-1,3-galactosyltransferase 4)
- EMSY (EMSY transcriptional repressor, BRCA2 interacting)
- PCDHGA10 (protocadherin gamma subfamily A, 10)
- FGL1 (fibrinogen like 1)
- GPR157 (G protein-coupled receptor 157)
- NACA2 (nascent polypeptide associated complex subunit alpha 2)
- RASSF2 (Ras association domain family member 2)
- C1orf54 (chromosome 1 open reading frame 54)
- DGKQ (diacylglycerol kinase theta)
- BTF3P11 (basic transcription factor 3 pseudogene 11)
- CLSTN2 (calsyntenin 2)
- SEC14L5 (SEC14 like lipid binding 5)
- ATOSB (atos homolog B)
- SPRY1 (sprouty RTK signaling antagonist 1)
- B3GNT4 (UDP-GlcNAc:betaGal beta-1,3-N-acetylglucosaminyltransferase 4)
- CARMIL1 (capping protein regulator and myosin 1 linker 1)
- ZNF16 (zinc finger protein 16)
- TMEM209 (transmembrane protein 209)
- CYP4F11 (cytochrome P450 family 4 subfamily F member 11)
- CBL (Cbl proto-oncogene)
- FBXO2 (F-box protein 2)
- IFIT1 (interferon induced protein with tetratricopeptide repeats 1)
- LY6G6C (lymphocyte antigen 6 family member G6C)
- OAS3 (2'-5'-oligoadenylate synthetase 3)
- KLRG1 (killer cell lectin like receptor G1)
- MEFV (MEFV innate immunity regulator, pyrin)
- N4BP3 (NEDD4 binding protein 3)
- TAOK1 (TAO kinase 1)
- CNTNAP1 (contactin associated protein 1)
- ADM (adrenomedullin)
- ZNF76 (zinc finger protein 76)
- EGFL7 (EGF like domain multiple 7)
- GK2 (glycerol kinase 2)
- TBL1Y (transducin beta like 1 Y-linked)
- KPNA5 (karyopherin subunit alpha 5)
- HOXB2 (homeobox B2)
- BATF (basic leucine zipper ATF-like transcription factor)
- CYP26B1 (cytochrome P450 family 26 subfamily B member 1)
- SH2B3 (SH2B adaptor protein 3)
- KREMEN2 (kringle containing transmembrane protein 2)
- ZNF862 (zinc finger protein 862)
- PLCD1 (phospholipase C delta 1)
- OAS1 (2'-5'-oligoadenylate synthetase 1)
- DPY19L1P1 (DPY19L1 pseudogene 1)
- PAK6 (p21 (RAC1) activated kinase 6)
- ZNF552 (zinc finger protein 552)
- SYCP2 (synaptonemal complex protein 2)
- SNTA1 (syntrophin alpha 1)
- SPAG4 (sperm associated antigen 4)
- DGAT1 (diacylglycerol O-acyltransferase 1)
- PELI1 (pellino E3 ubiquitin protein ligase 1)
- ITIH2 (inter-alpha-trypsin inhibitor heavy chain 2)
- LMNB1 (lamin B1)
- DNAJB6 (DnaJ heat shock protein family (Hsp40) member B6)
- ZNF532 (zinc finger protein 532)
- ZNF205 (zinc finger protein 205)
- AMT (aminomethyltransferase)
- C19orf73 (chromosome 19 open reading frame 73)
- KIT (KIT proto-oncogene, receptor tyrosine kinase)

Gene list: iocetamic acid-4425
